Set: CPC013 MCF7 24H-BRD-K72451865-10.0
Species: Homo sapiens
Database: Enrichr library LINCS L1000 Chem Pert
Set type: genes differentially expressed after treatment with a drug or compound
Resource: https://clue.io/

Up-regulated or higher (78):
AAK1, ACO2, ADCY2, ADH5, ALMS1, AMACR, ANGEL2, AOX1, APBB2, APMAP, APOE, ARID5A, ASRGL1, ATP2B1, BHLHE40, BRD3OS, CACNG5, CAMK2B, CBLL1, CDHR1, CEP76, COL4A6, COL8A2, COX16, CPD,
CROCC, CST6, CYP2E1, CYP2W1, DLGAP4, DNAJB4, DOCK9, EI24, ERLIN1, FBXL12, FOXF1, FRMPD1, GAPDH, GCFC2, GRID2, GYS1, HEMK1, HHLA1, HSD17B11, IL16, INVS, IRS4, ISG20, ITGB2, ITGB3,
JUN, KRT5, LAMP5, MAIP1, MBNL1, MLNR, NCKAP1, OGFOD1, OGFRL1, PLCE1, PMM2, PNP, PROS1, PTK2B, RNF34, SMC1A, SMNDC1, SNCA, SPDL1, STK10, STXBP2, TGM1, TRIM13, UBQLN2, URI1,
USP14, ZWINT, ZXDB

Down-regulated or lower (72):
EPB41L1, ASTN1, MTCL1, TGFBR2, FKBP15, FLJ11292, ACTB, DYNLL1, BCAR3, ATP8B4, DUSP4, ANXA11, STAT5B, FCRL2, CAPNS1, CDC16, BCL2, BID, IL1R1, PAK4, CNOT4, BCL2L1, GPX7, CAPRIN1, GNAS,
CENPA, BFSP2, FOLH1, PAFAH1B3, KIFBP, BABAM2, GRK3, BBS10, TOR1A, DCLK1, CLCN7, JMJD6, ATP9A, SACK1E, IFT81, RAB27A, ARL1, DNASE2, SHC1, EED, DDX27, BCL6, CD7, ATP6V1D, EIF5A2,
SMC4, CXCL2, FKBP14, EID1, TIMM17B, NOP14-AS1, CLSTN1, DCAKD, PHGDH, KIF14, CDHR5, GUK1, AMD1, ADGRE3, LAGE3, B3GAT3, CHMP6, ETNK1, GUCY1A2, DR1, FXYD3, CR2
